FGG
Homo sapiens, Harmonizome dataset LINCS L1000 CMAP CRISPR Knockout Consensus Signatures

fibrinogen gamma chain. The protein encoded by this gene is the gamma component of fibrinogen, a blood-borne glycoprotein comprised of three pairs of nonidentical polypeptide chains. Following vascular injury, fibrinogen is cleaved by thrombin to form fibrin which is the most abundant component of blood clots. In addition, various cleavage products of fibrinogen and fibrin regulate cell adhesion and spreading, display vasoconstrictor and chemotactic activities, and are mitogens for several cell types. Mutations in this gene lead to several disorders, including dysfibrinogenemia, hypofibrinogenemia and thrombophilia. Alternative splicing results in two transcript variants encoding different isoforms. [provided by RefSeq, Jul 2008] (NCBI Entrez Gene Database, 2266)

Link: https://ncbi.nlm.nih.gov/gene/2266
Set type: gene perturbation
Association: gene-gene associations by differential expression of gene A following perturbation of gene B
Measurement: gene expression by L1000 assay

Increased expression (248):
BLTP2, KRT7, GABRP, SFRP1, IKBKE, NUSAP1, GNAS, DSP, PCNA, TNC, SLC25A6, HPRT1, SPARC, IRS2, HMGB2, F5, TMX4, XIC, PCLAF, MMP9, MEIS1, OXA1L, PEG3, ATP6V0E2, PDIA3,
CXCL13, CXCL9, GAS1, ITIH2, PLOD2, BPIFA1, SOX9, KIF20A, ALB, DLK1, SVIL, RAI14, PCYOX1L, THBS2, MPHOSPH8, RRS1, LSM5, SERPINA3, ACTN1, AHSG, SERPINA1, GMDS, DKK1, DCPS, DPYD,
G3BP1, RBM3, CD4, IKZF1, TYMS, ACTA2, TMEM131L, ZW10, THBS1, APEX1, KCNN4, SELL, FN1, CHPT1, ZNF91, MAGEA12, TSPAN4, MAVS, KRT18, TLK2, CLDN8, SLC25A37, MTARC1, NELFCD, NPM3,
CLNS1A, H2AX, NAV2, MT1X, CCNA2, NPIPB3, RAD23B, MYH10, MAGEA3, P4HTM, COL5A1, CCL21, ZNF652, ANP32E, H1-0, CRLF1, NT5DC2, MAMLD1, SEC23A, HACD1, ATP1A1, MTERF3, MAGED1, ADGRE1, SRD5A1,
CROCCP2, AKR7A2, SH3BP4, SLC26A2, ADORA2B, SPHK1, CCL19, GREM1, SPTSSA, PTDSS1, ADARB1, GINS1, ATP7B, MACROH2A1, LMNB2, TSPYL4, NUCKS1, SLC6A14, MT1HL1, RARRES1, DDR2, GTF2H3, HMGB1, ASGR2, GOLGA8A,
SLC5A6, HAL, ZNF512B, RGS4, ASB13, C3, COL10A1, CLDN3, ATP5F1E, VTCN1, PITX3, MT1G, PACSIN2, EPRS1, PLXNC1, MICAL2, KRT81, ITPA, SOCS5, NAAA, ATRN, FDX1, MT2A, SH3BGRL, NEBL,
EEF2, UBR7, AMPD3, ESD, PYGB, TRMT2B, DDX10, IMPDH2, LOXL2, F2R, RFTN1, LGALS2, MMP11, PDGFC, AFP, GNAQ, CD44, HNRNPA3, SPOCK1, EPAS1, MS4A1, DCT, RNF130, MT1H, PSRC1,
PRR11, MTA1, LRRC15, TMEM230, SCGB2A1, NID1, NFIB, RIPOR2, TSEN2, ERGIC3, ABHD2, SMC1A, CCDC47, NBPF10, LDOC1, SORBS2, IRAK3, EIF2D, PSIP1, SNAP25, RCN2, FUS, CTSB, F3, MSLN,
SS18L1, LRRC8D, TRPS1, DICER1, CPS1, MCM4, AKT3, CHIT1, NOTCH2NLA, GAMT, PPM1H, PHF20, UBE2C, SORL1, TUBA1A, PLCB4, HACD2, ZNF160, MUC5B, CD55, PKIG, ATP8B4, DEK, MPZL2, COL5A2,
EXPH5, ATP8B1, PAK3, KRT8, CREB3L2, SEPHS1, SLC23A2, FST, BIRC2, NDRG2, IGSF6, TPX2, OXCT1, FEZ2, ASPN, COL4A5, SKP2, MYBL1, DHFR, ZNF721, PLEKHB1, FAM120A, CHGB

Decreased expression (248):
ADIRF, RNASE1, HSPB8, ASS1, S100A8, HERC5, GJA1, AQP3, DIPK1A, AKR1C3, DUSP5, HMOX1, AOC1, PLAAT3, HOPX, ACTC1, IFI27, FABP4, DES, CASP10, IFIT1, HSPA2, CXCL14, CRYAB, MX1,
REEP1, IFI44L, EIF1AY, LAMP3, PLA2G2A, CCL4, MGLL, C1QB, ATP1A2, CHAC1, ATF3, SLC4A4, VWF, IRF7, S100A9, S100P, MEF2C, PFKFB3, VAMP8, MECOM, TTN, RTN2, MAOA, SLC25A46, CDKN1A,
ISG15, TARP, SELENOW, RGS5, CLEC3B, IFI44, CHRDL1, MALL, GNG11, CX3CR1, TXNDC9, CLIC2, CLEC2B, THBS4, TSPAN7, TTC39A, BHLHE41, CD34, IGFBP4, GATM, TNNT1, BAMBI, HMGCS1, CA2, TFPI,
GSDMB, RAB9A, AQP1, CYB5A, S100A7, CFD, RAB8A, AKR1B10, ABCG2, XCL1, EGLN3, OASL, RELB, OLFML3, SPINK1, DPP4, HSPA1A, H1-2, MAN1A1, ISCU, TSPAN8, PPP1R16B, PPP1R3C, SPRY1, SST,
CEACAM6, GRN, ARAP2, HSPA6, COX7A1, SLC7A5, CAV1, NDNF, CRCT1, GADD45A, TFPI2, KLK10, KLK11, SLC12A2, DNAJB9, YPEL5, ENPP4, SAMSN1, FAM107A, SLC14A1, CSRP2, EGR1, FOXF1, DENND1B, SPARCL1,
CCL13, TNNC1, TPSAB1, H2AC6, BCL3, PLTP, GZMA, C1QA, DNAJB6, OAS1, SCRG1, PRKD2, MS4A4A, PTGIS, AMDHD2, TYROBP, SLC30A1, SCD, ACKR3, RGS2, SPRR2B, IRF1, NUDT4, ISG20, FRZB,
SYNPO, G0S2, PTP4A3, P3H2, ITM2C, GPM6B, DDIT3, RSAD2, GZMH, GPRC5B, MYH11, CCND2, IFIT3, NECTIN3, LGALS4, PPM1A, GPX3, APOBEC3G, VCAM1, EDNRB, CXCL5, CD69, H2BC5, TIMP4, DDX60,
TPBG, KIF2A, CPM, SPP1, SQSTM1, ACTA1, SPON1, NDRG1, GUK1, TM4SF1, GIMAP4, SCUBE2, PGGHG, SLC3A1, UPP1, MVP, SLC7A8, PARP8, MMP10, HBP1, PMAIP1, RASIP1, TENT5C, CACNA2D2, AK1,
NES, ABCB1, CCN3, TNFRSF21, ANOS1, NMRK1, CFB, PROCR, CTSZ, CREM, SLC2A5, FGFBP1, FUT8, PDE2A, WDR26, UBE2L6, SLC39A8, EMP2, P2RY14, TMEM47, NAMPT, EHD2, PRF1, HERC6, IVL,
SELE, EMCN, GSTP1, PPP2R2B, APOL1, PDLIM1, MPPED2, SOWAHC, AKR1C1, EIF5, ITGA6, GBP2, KIF1A, TGFBR2, KRT20, AKR1C2, CD38, NPRL2, MAP4K4, UNC45A, ARPC5L, NXT2, KRT16
